Gene set: CPC016 ASC 24H-pd 198306-10.0
Species: Homo sapiens
Database: Enrichr library LINCS L1000 Chem Pert
Set type: genes differentially expressed after treatment with a drug or compound
Resource: https://clue.io/

Up-regulated or higher (49):
ZWILCH, PDGFA, CROCC, CDC14B, TMEM97, GOLPH3L, BNC2, FLJ42627, ATXN10, BABAM2, TG, HUS1, PIP4K2B, INF2, IFNA2, FAM13B, GTF2H2B, CA14, ATP6V0C, ATP6V0A1, CDC25B, STIMATE, GHR, CCL25, HPRT1,
OXA1L, NTRK2, CCNC, TBC1D1, APMAP, HLA-DRA, PSMG1, TRAPPC3, PTK2B, AGPAT1, ABHD2, GPER1, BAX, COPS7A, EBNA1BP2, KBTBD2, DTL, DACT1, APBB2, ITGA4, ENPP1, E2F2, ING1, DHRS12

Down-regulated or lower (53):
AFM, AGER, AMIGO2, AMMECR1, API5, APOA1, ARFIP1, ARHGAP25, BAD, BHLHE40, CALD1, CCL5, CCND3, CD4, CEP68, CNN3, COL2A1, CSTF1, CUL4A, DAP, DNAJC4, DOP1A, DUSP4, EHMT1, EIF5B,
ENSA, EXO5, FEV, HLA-DMA, IKBKE, KPLCE, LINC01565, LPGAT1, MARS1, MIA2, NIPSNAP1, NPEPL1, NTRK2, PLEKHJ1, PODNL1, REEP4, RPA1, RPL18, RREB1, SERPINB13, SMARCD2, SPINK2, TIMM10B, ZNF79, ZNHIT3,
ZNHIT6, ZP2, ZPBP
